Gene set: SH3BP4
Organism: Homo sapiens
Source: Enrichr library LINCS L1000 CRISPR KO Consensus Sigs
Set type: genes differentially expressed after knockdown, knockout, mutation or overexpression of the named gene
Resource: https://maayanlab.cloud/sigcom-lincs/#/Download

Up-regulated or higher (247):
A2M, ADAMTSL3, ADGRL2, ADIPOR2, AEBP1, AGPAT5, AGR2, ALDH1A3, ALOX5, ALOX5AP, ANO1, ANXA3, AP2B1, APBB2, AREG, ARL4A, ASNS, ATAD2, ATF6, ATP6V1C1, AVIL, AXL, AZIN1, BCL2L2, BNC2,
C1QA, C1QB, C1R, CASK, CAVIN3, CBX6, CCN1, CD163, CD40, CD44, CD93, CEBPZ, CHMP4A, CILP, CKB, CNN3, COL15A1, COL16A1, COL2A1, COLEC12, CPA3, CPE, CPM, CRISPLD2, CSGALNACT1,
CSNK2A1, CTDSP2, CTSA, CTSZ, CXCL1, CXCL8, CYBB, CYP1B1, CYP4B1, CYTL1, DDR2, DEPDC1, DLC1, DLD, DLST, DOCK9, DPT, DR1, EDNRA, EGFL6, EGFR, EIF1AY, EMP2, EPB41L3, EPHX1,
ERC1, ESRP1, ETS1, EXPH5, FBLN1, FCER1G, FGFR1, FIS1, FMOD, FOXF1, FXR1, FZD7, G0S2, GAB2, GALC, GALNT3, GAREM1, GBP2, GFRA1, GLT8D2, GLUL, GPM6B, GSK3B, GSTA1, HIRA,
HMOX1, HNRNPA0, HSPA1A, HSPA4L, INPP4B, INPP5A, IRAK1, ISLR, ITCH, ITGAM, KANK2, KCNK3, KDELR3, KHNYN, KIF20A, KLF5, KPNB1, KRT19, KRT5, KYNU, LAMB1, LAMP1, LAP3, LEF1, LGALS3BP,
LGALS8, LHFPL2, LSM5, LUM, MAGEA1, MAGEA3, MAGEA6, MALL, MAPK1, MAPK9, MATN2, ME2, MFAP2, MFAP4, MGP, MID1IP1, MMP1, MMP2, MMP3, MOCOS, MSN, MT1M, MTF2, MX1, MXRA5,
MYL9, MYO1B, MYO5C, NBL1, NBN, NBPF10, NDC1, NEFH, NES, NFATC3, NIT1, NOTCH2, NUDT9, NUP155, NUPR1, NXN, OGFRL1, P4HA2, PAPSS2, PBX3, PCOLCE, PDAP1, PDGFA, PDGFC, PDIA3,
PDIA4, PDZD2, PEG10, PFN2, PHGDH, PIR, PLCB4, PLCE1, PLIN2, PMP22, PRELP, PRKDC, PSMF1, PTEN, RAB38, REEP5, RHOBTB3, RNASE1, RTCA, RXYLT1, S100A7, S100A9, S100B, SAT1, SDC2,
SELENBP1, SFRP1, SGCB, SLC26A2, SLC2A6, SLC39A6, SLC43A3, SLC7A7, SLIT2, SNX13, SOBP, SPARCL1, SPRY2, SSR1, STT3A, STXBP6, SUPT16H, SUSD6, SYNCRIP, TBL1X, TCN1, TFPI2, TGFBI, TGM2, THBS4,
TLR2, TM4SF1, TMED10, TMEM106C, TMEM248, TMEM45A, TNS3, TPD52L1, TPSAB1, TPSB2, TTC39A, TYROBP, UCHL5, USP22, USP47, VAMP8, VSIG4, VTCN1, WFDC1, WWC3, YAP1, YME1L1

Down-regulated or lower (241):
ABHD4, ABHD6, ABI1, ACD, ADH1B, AGTR1, AHR, AK5, AKAP12, AKAP8, AKAP8L, AKIRIN1, AKR1C3, ALCAM, ALDH4A1, ALDH8A1, ANXA4, AQP3, ARID4B, ARID5B, ARL8B, ASRGL1, ATF1, ATP7B, ATP8B4,
BASP1, BBOX1, BIRC2, BNIP3L, BTBD1, CAMK2N1, CARHSP1, CBFB, CBR4, CBS, CCK, CCNG1, CD2, CD200, CD52, CDCA4, CEACAM5, CEMIP, CHST1, CIAO3, CLCN3, CLEC11A, CLINT1, COG7, COPE,
COX4I1, COX5B, COX6B1, CP, CRBN, CRIP1, CRIP2, CRY1, CRYL1, CSRP3, CST1, CXCL14, CXCR4, CYBA, CYCS, CYFIP1, CYP4A11, DCUN1D4, DGKZ, DHPS, DNASE1L3, DNM1L, DPYSL2, DRAM1, DUSP3,
EIF1, ELK3, EMX2, ENO2, ERBB4, EREG, ETNPPL, F2RL1, FABP7, FAM162A, FAM8A1, FBXW2, FHL1, FOXG1, FSD1, GAS1, GATA3, GBA3, GCH1, GNAS, GOLGA8A, GRB10, GZMK, HACD1, HECA,
HIGD1A, HLA-B, HLA-DOB, HLA-F, HLA-G, HMGA1, HOMER3, HOPX, ICAM2, ID1, ID2, ID4, IER2, IKBKB, IRAK3, ISG15, ITM2C, JAKMIP2, JUND, KCNE4, KRT23, KRT7, LDB2, LEPR, LIMS1,
LMO2, LYPD3, LZTFL1, MAP1LC3B, MAPK6, MBOAT2, MEF2C, MEIS1, MFAP3L, MFAP5, MMP7, MPHOSPH8, MRPS35, MSLN, MUC16, MUC5B, MYL6B, NAB1, NEDD9, NEK3, NEK7, NPDC1, NPY1R, NRGN, NRN1,
NT5E, NUDT11, OBSL1, OPTN, OSBPL11, OSBPL3, OSBPL8, OSTM1, PADI2, PAPPA, PASK, PBLD, PCK1, PCMTD2, PDE2A, PDLIM3, PDLIM5, PHTF2, PKM, PLAAT4, PLCB1, PLS1, PNMA2, PODXL, PPP1R3C,
QSOX1, RAB21, RAB33A, RAB5A, RAP1B, RASGRP1, RCAN1, RCBTB1, RFK, RGS4, RPL35, RPL36, RPS27L, RTN2, SALL1, SAP18, SAR1B, SCGB2A2, SCN3A, SDC1, SEC24A, SFXN3, SH3BP4, SIK1, SINHCAF,
SKP1, SLC1A1, SLC25A11, SLC38A2, SMPDL3A, SP3, SPATS2, SPCS3, SRSF6, SS18L1, ST6GAL1, STX7, SUB1, TAPBP, TARBP1, TCF25, TEX10, TFPI, THBS2, TIMM17A, TMEM38B, TMEM41B, TMEM50A, TNFRSF10B, TNNI1,
TRAPPC10, TST, TXNDC9, UBE2A, UBL5, UFM1, UQCR11, VEGFA, VNN1, VPS37B, YPEL5, YTHDF1, ZCCHC10, ZFP36L2, ZNF266, ZNF451
